# CPC012 HA1E 6H-d0196-10.0

Organism: Homo sapiens
Source: Enrichr library LINCS L1000 Chem Pert
Set type: genes differentially expressed after treatment with a drug or compound
Resource: https://clue.io/

Up-regulated or higher (46):
CDH2, IKBKE, CCHCR1, ACKR4, CMAS, TMEM230, CXCL5, PPP1R14D, APMAP, BRWD1, AKAP13, CYB561, ATP2B1, CWC25, HSPA1A, ASMT, SDHB, CDC14B, ALPL, ELK4, TMCO1, CTSE, LSM14A, COPS8, IMPDH1,
RGS5, CDK19, IGFBP1, CLCN7, PKLR, CACNA1D, PLEKHJ1, OLFML2B, TPD52L2, CCDC81, CENPN, SATB1, CIRBP, SOX11, ARHGAP28, RAP1GAP, MNAT1, ASPH, IKBKB, GUF1, HLA-DRA

Down-regulated or lower (44):
- ACSL5 (acyl-CoA synthetase long chain family member 5)
- AGRN (agrin)
- APOE (apolipoprotein E)
- ARHGAP33 (Rho GTPase activating protein 33)
- ARHGAP35 (Rho GTPase activating protein 35)
- ARID4B (AT-rich interaction domain 4B)
- ASF1B (anti-silencing function 1B histone chaperone)
- ATP2B4 (ATPase plasma membrane Ca2+ transporting 4)
- ATP6V0A1 (ATPase H+ transporting V0 subunit a1)
- BTF3P11 (basic transcription factor 3 pseudogene 11)
- CACNA1I (calcium voltage-gated channel subunit alpha1 I)
- CACTIN (cactin, spliceosome C complex subunit)
- CACYBP (calcyclin binding protein)
- CHAC1 (ChaC glutathione specific gamma-glutamylcyclotransferase 1)
- COMT (catechol-O-methyltransferase)
- CYP2E1 (cytochrome P450 family 2 subfamily E member 1)
- DHX29 (DExH-box helicase 29)
- DOCK6 (dedicator of cytokinesis 6)
- DUT (deoxyuridine triphosphatase)
- DYNLT3 (dynein light chain Tctex-type 3)
- ERG (ETS transcription factor ERG)
- FLT1 (fms related receptor tyrosine kinase 1)
- FMO2 (flavin containing dimethylaniline monoxygenase 2)
- GAR1 (GAR1 ribonucleoprotein)
- HNRNPH2 (heterogeneous nuclear ribonucleoprotein H2)
- IDUA (alpha-L-iduronidase)
- IMPG1 (interphotoreceptor matrix proteoglycan 1)
- INF2 (inverted formin 2)
- ING1 (inhibitor of growth family member 1)
- KDM3A (lysine demethylase 3A)
- LAMB4 (laminin subunit beta 4)
- LARP1 (La ribonucleoprotein 1, translational regulator)
- NR0B1 (nuclear receptor subfamily 0 group B member 1)
- NR0B2 (nuclear receptor subfamily 0 group B member 2)
- OPRM1 (opioid receptor mu 1)
- OR10J1 (olfactory receptor family 10 subfamily J member 1)
- PRR5 (proline rich 5)
- PTPRF (protein tyrosine phosphatase receptor type F)
- RAP2A (RAP2A, member of RAS oncogene family)
- RNH1 (ribonuclease/angiogenin inhibitor 1)
- SHB (SH2 domain containing adaptor protein B)
- SLC26A1 (solute carrier family 26 member 1)
- SNHG20 (small nucleolar RNA host gene 20)
- TANC2 (tetratricopeptide repeat, ankyrin repeat and coiled-coil containing 2)
